Gene set: Kcl
Species: Homo sapiens
Database: Enrichr library LINCS L1000 Chem Pert Consensus Sigs
Set type: genes differentially expressed after treatment with a drug or compound
Resource: https://maayanlab.cloud/sigcom-lincs/#/Download

Up-regulated or higher (247):
ANOS1, HOPX, CTSC, ADGRG6, MEIS2, SAMSN1, LGALS8, EPB41L4B, PLK2, PERP, REXO2, LSR, SAP30, EIF1AY, IL1R1, PTGIS, UBE2C, KLK10, ANXA3, SPG21, KRT18, CDC20, SFRP1, DCPS, CALML5,
UBP1, TNFRSF21, TPM1, NNMT, MYRF, CCN1, MDFIC, TCF21, DCTD, SLCO4A1, TMEM267, ST14, NXN, CTNND1, PCNA, CTSZ, TPM4, NCAPD3, KRT8, HNRNPH2, CYTIP, GMPR, SC5D, TMEM123, PCLAF,
UQCRFS1, HK2, TMPO, NUSAP1, LYZ, IFITM3, RBP1, PCBD1, SP3, TMEM158, LAPTM4B, IFITM2, ZNF217, TACSTD2, KRT19, TRIB1, MELK, CENPU, TRIP13, SAV1, TPD52L1, KIF20A, COBLL1, CKM, P3H2,
MYO5C, DLC1, ATP2C1, NCAPD2, HSF2, UBE2A, PRC1, STMN1, LUM, MYL2, ADGRL2, ECHDC3, LXN, HDAC2, VAMP8, COL6A3, PIEZO1, FOXM1, KRT23, AMD1, EFEMP1, TYMS, KLK5, ALDH1A3, HMBS,
PMP22, MSLN, SOAT1, ITGAE, DUSP11, MMP2, AMOTL2, TRMT11, PHF10, MTCL1, SKP2, TRAPPC4, PPL, ANXA4, CASP3, PRDX3, ADAMTS1, MYH2, DAZAP1, STK26, WASF1, IFI30, ANPEP, CITED2, FASTKD5,
TDO2, PRELID3B, SUPV3L1, EMX2, CASP8, ATP8A1, S100A8, PPP2R3A, TGIF1, CTPS1, CRYAB, KDM5D, ZWINT, AASDHPPT, COQ2, GDF15, SNRPB, NUP155, KAZN, HSPB8, APLP2, APOBEC3G, S100A4, CHEK1, GNAS,
LGALS3BP, MSRB2, MAP7, IFI16, CCNB2, HOXB2, JPT2, CKB, DCK, MSMB, LAP3, MACF1, CCP110, POLE2, HACD1, RGS2, SVIL, LAT2, ABCC4, S100A7, TGM2, RUVBL1, COLEC12, MME, RHOBTB1,
PSRC1, PHYH, ENOPH1, TARP, NOL11, HMGB2, LMNB1, SLC39A8, MYOF, SIAH2, NOP10, CCDC86, EGFL6, PHACTR2, PRKCI, TLK2, FLRT3, GLS, TOP2A, CCNE1, ANP32A, LCN2, MED17, FBXO21, MRPL16,
NEK2, TBC1D9, CD38, RFTN1, MAP3K5, GOLM1, GALNT3, PAFAH1B1, IGF2BP3, DAPK1, PTS, KLK7, MAD2L1, DNMT1, STAM, NPY, MTA1, CAPG, STAP1, CD69, IARS2, TOPORS, MCM2, FEN1, GLOD4,
CDS1, NUP160, UBE3B, SACM1L, SOSTDC1, ACP5, SUB1, PCP4, MSL2, NTS, PLAAT4, KLK6, PDE10A, SPINT2, ARPP19, LMNB2, HDDC2, ST6GALNAC5, TNNC1, IMPA2, CD9, PDGFC

Down-regulated or lower (242):
CPVL, NPM1, LHFPL6, LHX6, SYT1, TRAM1, NDRG2, INSM1, MPHOSPH8, TOB1, CREB3L2, PJA2, FGF1, CYBB, PCDH9, LTBP3, COMP, CX3CR1, EIF5, RAP2A, RPL14, EIF3G, TLR5, RND2, IL7R,
HP, HNMT, EEF1B2, EIF4B, ABCC3, LDLRAD4, CRELD2, C3AR1, GPX2, FRZB, FABP4, NOLC1, LEFTY1, SOX4, ADD3, MAFB, SLA, SLC20A1, NPIPB3, NPIPA1, TNFRSF10B, BRD2, TAOK1, ITM2A, PER2,
CAST, GPM6B, TSC22D1, IGF1R, PABPC3, SPINK1, DDIT4, MSX1, CEACAM5, SND1, CEACAM6, NPDC1, SLC1A4, CD302, PID1, ZNF160, RNASE3, ZKSCAN1, IL6R, SCUBE2, PIP, RNASE2, POLR2J2, GRP, NTRK2,
TATDN2, FCGBP, CALU, TLR4, OLFM1, MICAL2, CPSF4, AKAP8L, EPX, MAN2B1, PLEKHB1, EIF3F, AREG, UGDH, ANG, ZNF611, FBXW12, ZBTB16, ORM1, OXA1L, NOTCH2NLA, ISLR, NPEPL1, EIF2S3, BPHL,
TTR, RETREG3, ANKRD10, SCGB2A2, SMC1A, AZIN1, TCIM, TLR2, SREBF1, SCG5, NCALD, CDK5RAP3, CYP1A1, GALNT10, PURA, ATP8B1, AAMDC, GLUL, FYB1, IL1RN, TSPAN4, BTG1, FPR1, ITGAX, GLA,
EPS8, EYA2, EIF4EBP1, SERPINA3, PALLD, ZNF721, PAK1, HCK, NBPF10, LAMC2, TCN1, NSA2, BCL2A1, TMEM50B, PDCD4, STX1A, GTF2F1, TOMM20, VAT1, LONP2, NPRL2, ZC2HC1A, ESD, ABCA1, IL1B,
RPL36AL, TRPM4, DIO2, ADAM28, IMPDH2, TSPAN7, NFIB, RPS26, ASCL1, TKTL1, ARHGEF40, ETNPPL, MXRA8, FGR, RUBCNL, SPTAN1, RNF167, SLC26A2, CREB3L1, SAT1, UQCRB, SSR3, EIF3E, KLF9, OGA,
ARHGEF6, SCG3, SEMA5A, TSPAN3, APOD, GRN, CP, PLAT, HAUS2, PILRB, DNAJC12, BPI, ZYX, ATP5MC2, CD59, CALM3, LAMB3, NT5E, UQCRH, SDC2, CLNS1A, TENT5A, NRN1, SLIT1, CSPG5,
ARFIP2, CDK14, SQSTM1, IL2RG, MTHFD2, LY6H, COL5A2, EFCAB14, PRKCD, RASA4, RNASE6, SETD5, SLCO2B1, SYBU, CHI3L1, POLR2J, RING1, TSPYL2, TCF7, FABP1, CRMP1, CTSE, NPTXR, ATG3, NCOR2,
TIMP4, SLC17A7, CLC, HMOX1, TRPS1, GANAB, ECM2, ABCC8, RAMP1, BIK, CSRP1, EEF1D, TAF10, ATP2B4, GRB7, PIK3IP1, CRK
